Genes Up-Regulated Upon DOC Treatment In HdhQ111 Striatal Cells GSE98739
Homo sapiens, Enrichr library HDSigDB Human 2021

Study: GSE98739
Set type: gene signatures collected for Huntington's disease research
Resource: https://www.hdinhd.org/

Genes (255):
PITPNM2, BCL3, DIP2A, KIF21B, XDH, VSIR, PPP6R2, VEGFA, ASS1, TGM2, NRBP2, TMEM106C, GRAMD1A, LETMD1, PABPC3, MYH14, NTN4, RAB6B, PLEKHG4, PRIMPOL, VPS13C, STAC2, NACAD, HEG1, HIVEP1,
JAK3, HSD17B8, PLS1, NOTCH4, PPM1E, PKN3, PKP3, TRIB3, ADSS1, R3HDM2, TMEM245, MAN2C1, NID1, ATF5, IFNLR1, SMIM1, ERBB3, ZDHHC1, AGBL5, PABPC1, ULK2, CEP131, ACVR1B, ACTA2, HDAC11,
SAMD14, XIST, SLC68A1, NUP210, KIF21A, PITPNM1, AP1G2, SLC9A5, DLG3, TMEM8B, PER3, LAMA5, LDB3, STBD1, SLC22A23, VPS13A, SORD, SLC25A30, IKBKE, ZC3H6, PLXND1, TMEM25, CORO6, ZNF414, PPL,
CHD5, ITGA6, CCDC9B, GAB4, TMCC2, DAGLA, CEP170B, PIK3CD, DHRS3, CCDC82, RASA4, SPEG, CNKSR1, NEIL1, UGT1A6, VILL, RASA4B, PAN2, NF1, MYO7A, DMXL2, CDSN, SH3TC1, ANO1, SPACA6,
FIRRE, PRPF40B, OAS3, SFI1, ADGRG1, SNHG7, LMF1, SEMA3B, SFMBT2, SNHG11, RAB7B, ZBTB37, CAMK2A, VAMP2, PPP1R26, FBLIM1, ZNF185, LRRC61, FAM161A, PKD1, SBF2, SEMA4F, CAPN5, PLD1, ARRDC1,
AGAP2, DCLK2, OGT, ACACB, SYNGR1, SLC12A5, GOLGA4, ABCA8, ATP2A3, FAM131A, CBX7, PLEKHN1, NEAT1, RASL12, APLP1, MOGAT2, ZFR2, SQOR, AGO4, DYSF, PHYH, NEXN, CFAP300, CCDC136, ZNF329,
FAM234B, DOCK6, SEMA4G, HMGA1, PMM1, ITPR2, ABCG1, ENPP5, PPBP, ANKRD24, KIFC2, TXNRD2, TMIE, MYCBP2, ATP2B4, NIN, PGAP6, GAB2, HLF, ZBTB18, PKN1, NYAP1, UCKL1, DLG4, KCNQ1OT1,
HECTD4, NHSL2, SORL1, CDK18, FLT4, RPL36, DTX3, RASSF2, POU6F1, IFT172, ADAM8, MOCOS, RNF207, GPR162, APC2, VLDLR, ASNS, KLHL17, TBC1D16, MIB2, ZBTB4, IGDCC4, LMTK1, DHRS9, KLC2,
PRUNE2, CCN5, FLNC, PLP2, RGL3, ACTG1, MYL9, SEMA4D, TGFB1I1, PABPC4, PXYLP1, ARHGAP27, EXOC6, ACAD10, KIAA1614, PPM1J, ZNF358, CPLANE1, PCK2, HK2, NOTCH3, STRBP, ITGA3, DNMT3A, PLPPR2,
AJM1, MAPK8IP3, ASRGL1, CGN, CYP46A1, TRIM7, CAMTA2, RPH3AL, IDUA, PYCR1, GABBR1, PARVB, ASAH2, ABCA1, SLC4A3, C3, SVIL, SYTL1, LPP, ALDH1L2, CCNI, PACS1, FIGNL2, TTC12, ZNF496,
GRAMD1B, SYNGAP1, VAMP1, ITGB3, PRL
